Organism: Rattus norvegicus
Source: Enrichr library DrugMatrix
Set type: genes differentially expressed in rat or human cells and tissues after a compound
Resource: https://ntp.niehs.nih.gov/drugmatrix/

Up-regulated or higher (306):
Capg, Hypk, Ptpn6, Flna, Tln1, Lage3, Dhx38, Nup93, Pkib, Sert1, Psmb3, Gapvd1, Glod5, Stmn1, Rtl8a, Pop7, Calm2, Trappc2l, Fcna, Rab38, Tagln2, Csde1, Septin1, Adgre5, Id2,
Son, Rps6, Fancd2, Cdv3l1, Tuba1b, Ap1s2, Gusb, Irf9, Sae1, Cert1, Gmfg, Ppm1a, Atp6v1c1, Tmed10, Gpcpd1, Cmpk1, Spcs3, Nap1l4, Pnp, Snx2, Hnrnpm, Gpsm3, Serp1, Sec11a, Pgls,
Pip4k2a, Bri3, Dnmt1, Fbxl5, Cdk1, Rps5, Rfc1, Actl6a, Cd40, Gpbp1, Hmbs, Prmt2ip, Psmb10, Eef1g, Fbl, St3gal5, Glul, Cnp, Parl, Eif3h, Sdcbp, Ndufaf8, Tprg1l, Cnot9, Tmed7,
Pts, Atp5mc3, Atp6ap2, Anp32e, Eif5, Angel2, Rnps1, Rps8, Sirt7, Lgals3, Pacsin2, Stk10, Atp2b1, Cd14, Rpl10a, Ndufa5, Supt16h, Pmvk, Haus4, Emg1, Pnrc2, Clns1a, Hdac1, RT1-Da, Pnrc1,
Chd4, Uqcrh, Lsm14a, Rpl6, Dctpp1, Srsf11, Tmem134, Zfp36l2, Nme1, Cmss1, Rpl21, Tmed9, Cops4, Sptbn1, Uqcrc2, H1f0, Hopx, Ccl6, Amfr, Hmgb2, Tmem256, Puf60, Pilrb2l2, HIST1H4B, Sptlc1,
Rab11a, RGD1561181, Kgd4, Diaph1, Ctla2a, Morc3, Net1, Tubb5, Cenpt, Macroh2a1, Polr1h, Calm3, Smc3, Churc1, Ndufb11, Sqor, Zfp868, Ppa1, Hacd2, Notch1, Akr1a1, Lig1, Usp3, Rnpep, Fgf9,
Cbfb, Coxfa4l3, Rps3a, Prps1, Fth1, Use1, Clp1, Rfx7, Snw1, Rac1, Gda, Hmgn3, Ccni, Atp13a1, Thada, Laptm4b, Rab11fip5, Wipf1, Itm2c, Coprs, Prpf39, Prr13, Cdc42, Papss1, Snrpel1,
Ikzf5, Psmb4, Npc2, Vdac2, Aldh3a2, Pgam1, Cpne3, Hdgfl2, Bst1, Ttyh3, Dnpep, Lyar, Hemgn, Mrpl28, S100a4, Clta, Rpl39, Tsc22d3, Nkg7, Ptcd3, Oas1k, Map2k1, Tyrobp, Atp5mc2, Mpnd,
Osbpl9, Ube2r2, Nme2, C1qa, Ing4, Icam2, Fen1, Ran, Psmd2, Maf1, Arhgef3, Klf6, Rnf10, Adss2, Nudt16l1, Eif3g, Itpa, Acsl4, Rmc1, LOC120101643, B3GNT1, Txn1, Ctsf, Tacr1, Psma6,
Psmc1, Nufip1, Ctss, Triobp, Tpp1, Canx, Skap2, Pik3cd, C1qc, Git2, Npm1, Phb2, Ddx27, Rps7-ps20, Gstp1, Mrfap1, Rfwd3, Txnip, Nup210, Mrpl15, Alox5ap, Btf3, Ankmy2, Tomm22, Lsm5,
Rsl1d1, Snx5, Ppp1r18, Slc35b4, Rasa3, Rbm17, Rpp14, Rpl35a, Copz1, Rpl29, Hbs1l, Notch2, Atg12, Mrps12, Hmgb1, Msl2, Acaa2, S100a9, Psmg1, Hnrnpk, Sf3b2, Cggbp1, Trappc2, Tcp1, Slc7a9,
Ltap1, Grk2, Sumo3, Anxa1, Orai1, Nsun2, Mrpl17, Rpl12, Bzw1, Per1, Fip1l1, Cd44, Polr2g, Rbpms2, Pyroxd2, Sub1, Fcf1, C17h6orf62-ps1, Ankrd13c, Ifngr1, Rassf5, F5, Arrdc1, Rbm8a, Srsf5,
Cdca8, Rps19, Rps20, Pnpla2, Cd53, Cnpy3

Down-regulated or lower (294):
Abcb10, Abi1, Abtb2, Acp5, Acta2, Acyp1, Adora3, Akap4, Akt1, Akt2, Alad, Alas2, Alox15, Alpk3, Anapc5, Ap2m1, Apeh, Apoe, Arf5, Arhgap45, Arhgap8, Arhgef18, Arl4a, Arl5c, Arl6ip5,
Asns, Asxl1, Atad2, Atp1a3, Atp5f1d, Baat, Bcas2, Bnip3l, Brd7, Bsdc1, Bsg, Btg2, C1qb, Ca2, Capn15, Ccna2, Ccng1, Cd320, Cd63, Cdc25b, Cdr2, Cfl1, Chst10, Cish, Cited4,
Cltc, Clybl, Cmpk2, Cmtm7, Cndp1, Cnot8, Col1a1, Col6a1, Copb2, Cops6, Cox5a, Cox7b, Cpeb4, Cr1l, Creg1, Csrp1, Ctse, Ctsh, Ctsz, Cxcl12, Cxhxorf38, Cyp2c22, Dapk1, Dazap1, Ddx1,
Ddx39a, Deaf1, Dek, Dhrs1, Dmac1, Dnajc3, Dohh, Dpf1, Dstn, Dusp2, Dut, Dynll1, Emb, Emc3, Exoc3l4, Faap24, Fmnl1, Fmnl3, Furin, Gabarap, Gata1, Gclc, Gclm, Ghdc, Gldc,
Grn, Gss, Gsta2, Gtpbp2, Gypc, H2ax, Hal, Hectd1, Hipk1, Hk1, Hmga2, Hmox1, Hnrnpf, Hp, Hprt1, Hspa5, Hspa8, Ibsp, Idh3g, Ifit1, Igfbp5, Inhbe, Isca1, Jchain, Jkamp,
Kat2b, Katnbl1, Kcna2, Kcnn4, Kel, Khk, Klhl22, Lbr, Ldhal1, Lgals3bp, LOC120102456, LOC366772, Lrba, Lrg1, Lyz2, Map2k5, Mgat1, Mgat3, Mgst1, Minpp1, Mki67, Mmp14, Mmp2, Mpp1, Mpst,
Mrps5, Myh9, Myo9b, Nap1l1, Naxd, Ncoa3, Ndufb8, Nedd4l, Nfe2, Nmnat3, Nop53, Nptxr, Nudt21, Nup153, Nxt1, Orm1, Otud3, Pabir1, Pacc1, Padi3, Pcbp1, Pck2, Pcolce, Pcsk7, Pdia3,
Pecr, Pfkl, Pgap6, Phospho1, Pkd2, Pklr, Plac8, Pld2, Pom121, Popdc2, Ppp1cc, Ppp1r15a, Ppp1r9b, Ppp4r3a, Prdx2, Prelid1, Prf1, Prg2, Prkag1, Prph, Prpsap2, Psma2, Psma4, Psma5, Psmc5,
Psmd11, Psmd6, Psme1, Psme4, Pttg1ip, Rab5if, Rack1, Rai14, Rapsn, Rb1, Rfc3, RGD1563521, RGD1564906, RGD1565157, Rgr, Rgs2, Rhoc, Rps10, Rps11, Rps15, Rps17, Rpsa, Rrm1, Rrp7a, Rsad2,
Sars1, Scn4a, Sdhd, Selenof, Selenop, Septin5, Serf2, Serpina3m, Serping1, Serpini2, Setd1a, Sfpq, Slc14a1, Slc16a1, Slc4a1, Slc6a18, Slc7a7, Slpi, Smad5, Smco4, Smox, Snrpb, Sod1, Sparc, Spon2,
Srd5a3, Srgn, Srm, Srrm2, Stag1, Stk38, Stx1b, Swi5, Tarbp2, Tardbp, Tbca, Tfrc, Tgfbr1, Thpol1, Tmbim6, Tmcc2, Tmem14c, Tmem176a, Tmem41a, Tnfsf12, Top1, Tpcn1, Tpm4, Tpt1, Trak2,
Trir, Tsc22d4, Uba2, Ubqln4, Ucp2, Urod, Usp32, Usp33, Usp7, Vps51, Xpo7, Ypel3, Ypel4, Ywhag, Ywhah, Zbtb7a, Zcchc7, Zfand6, Zranb3

Set: Coumarin-111 mg/kg in Corn Oil-Rat-Bone marrow-3d
